Silenced gene: CNDP2
Species: Homo sapiens
Database: CM4AI KOLF21J CRISPRi Gene Perturbation Atlas, Harmonizome

Up-regulated genes (233):
ABRAXAS1, ADRA1D, ADRA2B, AHRR, AKR7L, ALKAL1, AMBP, ANKRD13B, ANKRD55, ANXA1, AP2S1, AQP7, ARSI, ASIC4, ATP5F1D, B3GNT9, B4GALNT1, BCL7A, C11orf91, C1orf146, C1QTNF9, C2orf80, C9, CA5A, CACNA1S,
CAPS, CARNS1, CCL3, CCR3, CD79A, CDH5, CEACAM16, CEACAM21, CES4A, CFAP184, CFAP45, CFAP53, CFB, CLDN9, CLEC18C, CLEC6A, COX8C, CPHXL, CPLX3, CRYGB, CTSL, CXCL1, DAW1, DESI2, DNAAF19,
DNAH12, DRC10, EGR2, EIF4H, EMILIN3, EMP1, ENDOU, EPOP, ERFE, FAM153A, FAM163A, FAM180A, FAM90A1, FAS, FATE1, FBL, FBXL22, FBXO15, FGF9, FIBIN, FSAF1, FSTL3, GAD1, GADL1, GALC,
GFAP, GLT6D1, GLUD2, GNGT2, GOLGA6L7, GPR151, GPR17, GPRC6A, GREM2, GRXCR1, HAL, HAPLN2, HIPK4, HNF1B, HPX, HRH1, HSF5, HTR6, IFNK, IGF2BP3, IGFL2, IGFN1, IMPG2, ISG15, KCNA6,
KCNH1, KCNK9, KDM5A, KIAA0753, KISS1, KLHDC7B, KLK12, KLK6, KMO, LCN15, LGALS12, LGALS4, LHX6, LONRF3, LRG1, LRRC23, LRRC24, LRRC63, LRRC71, LRTM3, LYST, MAGEB2, MALT1, MFAP5, MIEN1,
MINAR2, MIXL1, MSMP, MT1A, MTMR11, MUC16, MYH11, MYH6, MYLK2, MYO7B, NAGS, NECTIN4, NPIPB8, NR5A1, NSD1, NTRK1, NUP54, OR10G4, OR2L2, OR51B2, OR56A3, OR5V1, OR6J1, OVOL1, OXGR1,
P2RX1, PCDH12, PCDHAC2, PENK, PGAM4, PHACTR4, PHF7, PHOSPHO2, PIH1D1, PITHD1, PMCH, POU5F2, PRMT2IP, PRR15L, PSD2, PSORS1C1, PSTPIP1, PTGIR, PYGM, RAET1E, RBM33, RD3, REP15, RHCG, RNF222,
ROBO4, ROM1, RS1, SEMA4F, SH3PXD2B, SIMC1, SIRPB1, SLC22A11, SLC35D3, SLC5A11, SLC5A7, SLC6A17, SMCO3, SOX1, SPAG8, SPEF1, SRMS, SSC5D, ST18, STAG2, STING1, STK31, SURF1, SYCP2, TBC1D10C,
TBX21, TCN1, TIE1, TMCO2, TMEM156, TMEM229A, TMEM235, TMEM270, TMPPE, TMPRSS11A, TNFSF10, TP63, TPPP3, TPTE2, TRAPPC11, TRIM10, TRIM52, TSSK1B, TUBA3D, UBE2L5, USF2, UTS2B, UXT, VCX3A, WNT3A,
WT1, ZBED5, ZFP42, ZMYM3, ZNF541, ZNF575, ZNF705D, ZNF728
